Organism: Mus musculus
Source: Enrichr library Ligand Perturbations from GEO
Set type: genes differentially expressed after treatment with a ligand
Resource: http://www.ncbi.nlm.nih.gov/geo/

Up-regulated or higher (271):
Angptl2, Sh3bp1, Ranbp1, Rps2, Cxxc5, Rab20, Sgk1, Rassf5, Spsb1, Pim3, Ptpn1, Aifm1, Mdfic, Sox18, Ceacam1, Glce, Bdkrb1, St6galnac6, Errfi1, Cdc42ep4, Il17ra, Eef1a1, Morf4l1, Ptma, Slc66a3,
5430421N21RIK, Mycn, Hsph1, Mylk, Tob1, Prr5, Rpl18, Krt85, Tinagl1, Hspa5, Slc2a3, Hif1a, Tmsb4x, Ubl3, Hdgf, Mt2, Gsn, Rpl5, Mark2, Vps37b, Plet1, Ss18, Rrs1, Ddx17, Calm2,
Trim27, Elf3, Atf3, Mela, Gem, H2-Q7, 2610042L04Rik, Slc7a5, Gadd45b, Rhob, Ubtf, Extl3, H3f3b, Id1, Ckb, Pdxk, Frmd6, Nfkbia, Cry2, Irf8, Cox6c, Pdk4, Alad, Osbpl5, Prmt2ip,
Hspg2, Mknk2, Llgl2, H3f3a, Gna13, Mad2l1, Slc41a1, Rnf208, Rps16-ps2, B3gnt2, Snrpe, Kdelr1, Slc6a13, Cebpa, Fasn, Hbb-b1, Snrk, Inhbb, Pttg1ip, Nt5dc3, D430019H16Rik, Rhoc, Pdgfrb, Rps27a, Atf4,
Prkar1a, Ier2, Rgcc, Klf10, Usp2, Plk3, Sparc, Gdf1, Ddit4, Socs1, Tle3, U2af1, Cebpb, F3, Hspa8, Mprip, Gas6, Srsf2, Calm1, Adrb2, Ncor2, Wsb2, Hsd17b11, Klf3, Rhou,
Pnp, Nab2, H2az1, Ppp2cb, Perp, Rbbp7, Litaf, Ggta1, Alas1, Notch1, Zfpm1, Slc6a6, Mrfap1, Egr1, Rps24, Isyna1, Pptc7, Nrtn, Efnb3, Twist2, Hsp90aa1, Cdr2, Ackr3, Pgf, Slc12a4,
Csf1, Atp6v1g1, Fkbp4, Ier3, Hes1, Gadd45a, Rps27rt, Stat5a, Fth1, Jun, Xist, Nup50, Prrx2, Tmprss2, Traf4, Ctnnb1, Tpt1, Cd164, Rpl37a, Fpgs, Erdr1x, Zfp36, Hspd1, Fos, Mapkapk2,
Fkbp11, Socs2, Tfcp2l1, Tiparp, Padi1, Irf1, Zfp36l2, Wsb1, Ccn1, Vegfa, Gadd45g, Hpcal1, Atp1a1, Ppp1r15a, Socs3, Inpp4a, Hba-a1, Smad6, Rps3a1, Sprr1b, Cox17, Cog6, Tsr1, Ptges, Sptbn1,
Ezr, Gpx3, Midn, Dusp1, Cdkn1a, Mycl, H1f10, Marcksl1, Klk1b22, Itgb1, Gja4, Hopx, Csnk1a1, Cstb, Rpl41, Plk2, Gdf15, Ece1, Ddx5, Bcl2l11, Btg2, Herpud1, Bcat1, Ago2, Slc25a39,
Actg1, Trio, Emd, Bag2, Trim47, Rasd1, Nr4a1, Wnt4, Rpl7a, Bhlhe40, Zfp36l1, Efnb1, Timm17a, Rgs3, Rab5c, Ivns1abp, Hsp90b1, Cdkn1c, Rpl6, Pcp4l1, Padi2, Smad1, Klf9, Sox7, Rnf19b,
Ppp1cb, Srsf6, Ets2, Rpl37, Csf1r-ps, Ramp3, Ubc, Rap1gap, Synpo, Pim1, Rpl7, Rps3, Rpl3, Acta2, Klf4, Smad7, Hbb-b2, Klhl21, Hnrnph1, Unc45a, Nrip1

Down-regulated or lower (329):
Gnai2 Tmem119 Ctdsp2 Ptger4 Cox7c Cnpy2 Chd4 Dynll1 Rab9 Kcnj8 Mdk Marveld1 Uqcrh Zfp703 Hadh Anapc5 Dync1i1 Ndufa9 Imp3 Ndufa2 Ptp4a2 Crip1 Nrep Hoxb6 Rpl13
Rabac1 Tmsb10 Postn Ifi27 Snx6 Ctsd Abhd16a Anxa5 Dscaml1 Cavin3 Marcks Myl12a Penk Dag1 Lmna Fmc1 Mrpl30 Gnb2 Csrp2 Nr1d1 Atp6v0d1 S100a6 Ugdh Akr1a1 Isoc1
Eif4a2 Ovgp1 Krt19 Dnm1 Slc25a4 Anp32b Plat Echs1 Tradd Tle1 Prkaca Dbp Tmem223 Dstn Coa3 Ech1 Gpi1 Slmap Plp2 Rps18-ps6 Akr7a5 S100a10 Apcdd1 Maged1 Ramp1
Surf4 Ybx1 Wfdc2 Flii LOC67527 Snrp1c-ps2 Atp5c1-ps Serpinf1 Pnrc2 Rpl27a-ps4 Slc3a2 Crtap Prkcsh Cops6 Esd Scd1 Snx9 Rnase4 Hmgn1 Pcp4 Calu Laptm4b Timm17b Nfix Lmo4
Npepps U2af2 Col3a1 Ly6c1 Gnas Sec61a1 Aimp1 Rps23 Oaz1-ps Col6a2 Snx3 Cavin1 Uqcrc1 Ndufb9 Eef2 Ndufa5 Sdhc Tnfsf12 Lsp1 Myl12b Ccnd3 Tcf12 Fkbp1a Cyb5a Cavin2
Ndufv1 Ssrp1 Tkt Gabarapl1 Acaa2 Rps19 Per1 Rps7 Ppia Bgn Zfp644 Uqcr11 Ilk Sun2 Ly6e Xpr1 Atp6v0e2 Cfl1 Tpm4 Islr Klf5 Lgals1 Ltbp4 Copa Bzw2
Atp5f1e Cltc Tubb6 Ndufs2 Prnp Tgif1 Trim28 Leprot Csde1 Gsk3a Ldha Apoe Ndufa7 H19 Sat1 Emp3 Ftl1-ps2 Igf2 Lamp2 Ubb Cnn1 Capns1 Glmp Mbtps1 Cox5b
Fxyd1 Ppdpf Wdr6 Tubb5 Ube2l3 Selenoh Epc1 Atox1 Akirin2 Rpl36 Sesn1 Fzd2 Psmd1 Pcnp Klf6 Rps10 Psma3 Mmp14 Serping1 Btg1 Smtn Cited2 Actg2 Ergic3 Rac1
Gas1 Stub1 Rpsa-ps10 Ywhaz Rnf167 Wbp1 Hoxa11 Plec BC004004 Gm11847 Pkm Igfbp3 Ppib Rps6 Myh11 Tagln2 Anapc11 Atp6v0c Rgs2 Cpt1a Txn1 Jtb Smdt1 Serpinh1 Ifitm3
Mxd4 Wls Sox4 Aco2 Col4a2 Rpl27a Rpl34 Gnai3 Ap1s1 Vps28 Gsto1 Rpl19 Lta4h Sox17 Tnpo1 Cdc37 Park7 Btf3 Txnip Snrpd2 Dlx5 Snrpb Dpt Nucb1 H2ac6
Elob Arl6ip1 Spats2 Chpf Uqcrb Tmem165 Lum Erh Maf1 Gm6570 Nudt4 Psma6 Ndufb11 Laptm4a Gm11353 Ptov1 Nfe2l2 Maged2 Cst3 Phpt1 Msx1 Bok Naxe Id2 Arhgef25
Tpi1 Dmpk Emp1 Dbndd2 Ypel3 Ca2 Ndp Ndufb5 Ppp2r1a Rela Dap Dnaja1 Aamp Psmb3 Nudt16l1 Tuba1c Atp5mj Uqcrq Hint1 Tagln S100a11 Gm3724 Rpl10a Cd99 Tuba1b
Anxa2 Npnt Ndufb2 Plac8 Qars1 Tgfb1i1 Dcn Dnaaf10 Tuba1a Rnf145 Myadm Anxa6 App Bsg Col1a2 Rsph3b Eif3g Rnf10 Cd14 Rpl10 Cct4 Cd59a Ywhag Scx Tomm7
Znrd2 Sfr1 Oxct1 Gaa

Gene list: 17beta-estradiol_mouse_uterus_GDS1058_ligand:31
Study: GDS1058
